Gene set: Canagliflozin (hemihydrate)_NCI-H23
Species: Homo sapiens
Database: Harmonizome dataset Tahoe Therapeutics Tahoe 100M Perturbation Atlas
Description: Canagliflozin (hemihydrate) perturbation in NCI-H23 cell line (Tahoe Therapeutics)
Set type: drug perturbation
Association: gene-drug perturbation associations by differential expression of gene following drug perturbation
Measurement: gene expression by RNA-seq

Increased expression (100):
- HSP90AB1 (heat shock protein 90 alpha family class B member 1)
- EEF2 (eukaryotic translation elongation factor 2)
- SYNE2 (spectrin repeat containing nuclear envelope protein 2)
- SLC2A3 (solute carrier family 2 member 3)
- NFAT5 (nuclear factor of activated T cells 5)
- KDM2A (lysine demethylase 2A)
- EGR1 (early growth response 1)
- ANO6 (anoctamin 6)
- VMP1 (vacuole membrane protein 1)
- CSDE1 (cold shock domain containing E1)
- PDE4D (phosphodiesterase 4D)
- COPA (coat protein complex I subunit alpha)
- PCBP2 (poly(rC) binding protein 2)
- MCL1 (MCL1 apoptosis regulator, BCL2 family member)
- EXOC6B (exocyst complex component 6B)
- JMJD1C (jumonji domain containing 1C)
- SFPQ (splicing factor proline and glutamine rich)
- RPS7 (ribosomal protein S7)
- BNIP3L (BCL2 interacting protein 3 like)
- VPS13B (vacuolar protein sorting 13 homolog B)
- DDIT4 (DNA damage inducible transcript 4)
- CSNK1A1 (casein kinase 1 alpha 1)
- MKI67 (marker of proliferation Ki-67)
- YWHAZ (tyrosine 3-monooxygenase/tryptophan 5-monooxygenase activation protein zeta)
- MKRN1 (makorin ring finger protein 1)
- ERRFI1 (ERBB receptor feedback inhibitor 1)
- RABGEF1 (RAB guanine nucleotide exchange factor 1)
- MAN1A2 (mannosidase alpha class 1A member 2)
- DNAJC10 (DnaJ heat shock protein family (Hsp40) member C10)
- GIGYF2 (GRB10 interacting GYF protein 2)
- KMT5B (lysine methyltransferase 5B)
- UACA (uveal autoantigen with coiled-coil domains and ankyrin repeats)
- NUP58 (nucleoporin 58)
- DNAJC5 (DnaJ heat shock protein family (Hsp40) member C5)
- NPM1 (nucleophosmin 1)
- ERC1 (ELKS/RAB6-interacting/CAST family member 1)
- ARIH1 (ariadne RBR E3 ubiquitin protein ligase 1)
- TPM3 (tropomyosin 3)
- PPP1R12A (protein phosphatase 1 regulatory subunit 12A)
- CHD1 (chromodomain helicase DNA binding protein 1)
- TANC2 (tetratricopeptide repeat, ankyrin repeat and coiled-coil containing 2)
- MSN (moesin)
- NABP1 (nucleic acid binding protein 1)
- FLNA (filamin A)
- PDIA3 (protein disulfide isomerase family A member 3)
- ZCCHC7 (zinc finger CCHC-type containing 7)
- FERMT2 (FERM domain containing kindlin 2)
- DNAJC21 (DnaJ heat shock protein family (Hsp40) member C21)
- UBE2D3 (ubiquitin conjugating enzyme E2 D3)
- R3HDM2 (R3H domain containing 2)
- HYOU1 (hypoxia up-regulated 1)
- LEMD3 (LEM domain containing 3)
- ZFC3H1 (zinc finger C3H1-type containing)
- PRKRIP1 (PRKR interacting protein 1)
- NFKBIA (NFKB inhibitor alpha)
- OGT (O-linked N-acetylglucosamine (GlcNAc) transferase)
- GOLGA4 (golgin A4)
- KIF2A (kinesin family member 2A)
- DCAF10 (DDB1 and CUL4 associated factor 10)
- ACTR3 (actin related protein 3)
- SPIRE1 (spire type actin nucleation factor 1)
- MON2 (MON2 regulator of endosome-to-Golgi trafficking)
- SUPT6H (SPT6 homolog, histone chaperone and transcription elongation factor)
- SMC4 (structural maintenance of chromosomes 4)
- SET (SET nuclear proto-oncogene)
- NCKAP1 (NCK associated protein 1)
- P4HA1 (prolyl 4-hydroxylase subunit alpha 1)
- PITPNB (phosphatidylinositol transfer protein beta)
- UBE2V2 (ubiquitin conjugating enzyme E2 V2)
- AGO3 (argonaute RISC catalytic component 3)
- INTS6 (integrator complex subunit 6)
- CDK19 (cyclin dependent kinase 19)
- ZSWIM6 (zinc finger SWIM-type containing 6)
- SQSTM1 (sequestosome 1)
- ATP13A3 (ATPase 13A3)
- TAF1 (TATA-box binding protein associated factor 1)
- RNASEH2A (ribonuclease H2 subunit A)
- UAP1 (UDP-N-acetylglucosamine pyrophosphorylase 1)
- FTH1 (ferritin heavy chain 1)
- AFF4 (ALF transcription elongation factor 4)
- NBEAL1 (neurobeachin like 1)
- MYC (MYC proto-oncogene, bHLH transcription factor)
- NSUN6 (NOP2/Sun RNA methyltransferase 6)
- UBAP1 (ubiquitin associated protein 1)
- ANGPTL4 (angiopoietin like 4)
- FOSL2 (FOS like 2, AP-1 transcription factor subunit)
- SERINC1 (serine incorporator 1)
- MYO9A (myosin IXA)
- PDS5B (PDS5 cohesin associated factor B)
- ARID2 (AT-rich interaction domain 2)
- GON4L (gon-4 like)
- TTC17 (tetratricopeptide repeat domain 17)
- RAPGEF6 (Rap guanine nucleotide exchange factor 6)
- ITCH (itchy E3 ubiquitin protein ligase)
- IGF2 (insulin like growth factor 2)
- CHIC2 (cysteine rich hydrophobic domain 2)
- XIAP (X-linked inhibitor of apoptosis)
- KIF5B (kinesin family member 5B)
- TBK1 (TANK binding kinase 1)
- ZNF207 (zinc finger protein 207)

Decreased expression (100):
GAPDH, TMSB10, TFPI2, AKAP12, HSPA5, PTMA, HNRNPA2B1, ACTG1, RPL35A, RPS21, THSD4, IGF1R, AHNAK, VIM, GNAS, RPL19, DEK, TPI1, DDX5, RPS19, TPT1, RPS8, PRKDC, YBX3, YWHAB,
OSMR, ADAR, ATP11A, RPS27A, TRIO, RPL12, KDM3A, RPL38, RPL32, MT2A, RPL23, PGK1, RPL34, RPS29, RPLP2, RPS15, RPS4X, GLO1, LOC112694756, VDAC1, RPS10, LDHB, RACK1, EIF4A1, ZNFX1,
RPL37, RPL36, HNRNPH1, NHS, CCND2, RPL37A, CMSS1, RPS24, ZNF217, ARFGEF2, PHIP, TM4SF1, CCND1, HLA-B, H1-0, ADGRG6, MYL12B, ARPC2, ATP5F1B, RBM39, STAT1, PFN1, RPL11, PDE10A, FUS,
POTEF, RPLP1, SMURF2, GRAMD1B, RPL8, KCNQ5, RPL4, HNRNPK, PHLDB2, UBB, RPS3, NAP1L1, BASP1, HMGA1, NCOR1, RPL26, CAMTA1, ATP5F1E, TUBB, UBC, NFE2L2, EXT1, CDK12, CAP1, GSTP1
